Gene list: LJP007 HCC515 24H-BIX-02189-10
Species: Homo sapiens
Database: Enrichr library LINCS L1000 Chem Pert
Set type: genes differentially expressed after treatment with a drug or compound
Resource: https://clue.io/

Up-regulated or higher (55):
DUSP10, SLC7A11, SNHG32, STC2, PSAT1, PLCB1, PNMA1, ST7, PYCR1, CXCL13, DENND5A, AARS1, GAB2, RRAGD, ASNS, CCDC92, SLC7A1, SCD, BST2, BEX3, ARHGEF2, EIF2S3, BEX4, CARS1, MTHFD2,
ABHD4, CADM1, HACD1, CTSA, LDLR, NUPR1, UBE3B, REXO2, CMAHP, PHGDH, TARS1, YARS1, PALLD, BAG2, AMOTL2, H2AC6, MSMO1, NPC2, PENK, TCEAL4, CBR1, CBS, SYT1, NIBAN1, RASSF2,
CIRBP, DST, ALCAM, SARS1, MME

Down-regulated or lower (75):
AEBP1, APOBEC3B, ARG1, ARHGDIB, ASPM, ATP1B1, BIRC5, CCDC86, CCL2, CCNB2, CD38, CDC42, CDK1, CDKN2C, CENPF, CENPU, CP, CXCL8, DHFR, DLGAP5, DTL, EPHB2, EREG, EZH2, FANCI,
FGFR3, GINS2, GOLT1B, GPM6B, GTSE1, HELLS, IGL, IL1R2, INAVA, JUP, KIF14, LTF, MAD2L1, MARCHF6, MFHAS1, MGLL, MKI67, MT1E, NFIB, NMU, NRIP1, NUSAP1, OIP5, OLFM1, PBK,
PCLAF, PCSK1, PDLIM1, PLA2G2A, PLK1, PNP, POLE2, PTPRZ1, RAD51AP1, RGS2, RRM2, SERPINA3, SHCBP1, SLC26A2, SNTB2, TENT5A, TKTL1, TOB1, TOP2A, TTK, TUBB4B, TYMS, USP1, YKT6, ZWINT
